Organism: Homo sapiens
Source: Harmonizome dataset Tahoe Therapeutics Tahoe 100M Perturbation Atlas
Set type: drug perturbation
Association: gene-drug perturbation associations by differential expression of gene following drug perturbation
Measurement: gene expression by RNA-seq

Increased expression (100):
SERPINA1 SAMD4A PLCB1 DSPP ERRFI1 C3 GBE1 SVIL IGFBP1 LRMDA HIVEP2 FN1 PLIN2 ENO1 PTCHD4 PEG3 MDM2 IMMP2L RAD51B LPP DCBLD2 TIMP1 SKIL BIRC3 CXCL8
LCOR DTNA SEPTIN9 DST FAM107B PLOD2 FAT1 DNAH5 GRB10 ENKUR ITGA2 BNIP3 FOXP1 ANKRD12 PTPRN2 TBC1D5 REL MAGI2 TNS1 TPM4 ZBTB10 CRIM1 MYH9 ROCK2 DNAH17
KIAA1217 HIVEP1 PKM ATXN1 RAI14 GK PDLIM5 EGLN3 DUSP16 PGK1 NDRG1 BCL2L1 ABTB2 NFATC2 ASCC3 MAP4K4 DIP2B APLP2 NEDD4L TPM1 SEC62 MAST4 ASPH AHR TBL1XR1
SOX9 KDM4C SRGAP1 NEDD9 H1-0 MYL6 IGFBP3 SNTB1 PTPRK VCL SMAD3 CHST15 ITGAV NFE2L1 SH3PXD2A P4HA1 ZSWIM5 SOD2 LMCD1 KRT23 PCGF5 EXT1 HDAC4 ZNF292 EXOC4

Decreased expression (100):
IGF2, TPT1, TRIM26, APOB, HSP90B1, GPC3, RBM39, RPS6, FSTL3, TF, FNDC3B, HMGA1, GNAS, HSP90AB1, TFPI, RPS24, HSPA5, RRBP1, A2M, GPC6, EIF3A, FTL, ACSL4, NAP1L1, EML4,
RPS12, SOX4, RBM25, KDM3A, NPM1, SDC4, CP, SQSTM1, LAMB3, RPL11, RPL37A, NPR2, HNRNPH1, PDGFB, RPS2, STAU1, MATR3, DDX5, VPS54, ATP1B1, DLC1, ROBO1, TXNRD1, EIF1, RPL10A,
SORL1, WDFY2, H3-3B, RPL38, RPL5, SCD, EIF5B, RPS27A, ELL2, FBF1, PTMA, TAF1D, MIDN, RPS3, MAN1A1, TFRC, HSP90AA1, APOA2, RPL4, ITGB1, RPLP1, RPS8, TOP1, GDF15, TBC1D8,
YME1L1, RPL37, SLC38A1, HS2ST1, SLC38A2, PABPC1, NOP56, ZFR, ZFAND3, MAP1B, UGDH, LOC102724023, EPAS1, HSPH1, RSL1D1, FUS, CPEB4, EIF4A1, IFIH1, RPS19, CUL3, AKR1C1, CCL20, B2M, TNFSF14

Gene list: Homoharringtonine_HepG2/C3A
Homoharringtonine perturbation in HepG2/C3A cell line (Tahoe Therapeutics)
